Silenced gene: IL17RA
Species: Homo sapiens
Database: CM4AI KOLF21J CRISPRi Gene Perturbation Atlas, Harmonizome

Up-regulated genes (198):
MYMK, PCMT1, TRAF6, OR7C1, SH2D5, MINAR2, NR4A3, CFAP206, LAPTM4B, FAM240A, SIGLEC7, GRP, OR51L1, STMN4, ZG16, FADS3, TAS2R46, RSPO1, VIT, SMYD1, ST6GALNAC1, SATL1, HBE1, WFDC9, RPA4,
FBXO40, SCEL, WFDC11, CYP2D6, NTSR2, ALPG, TMEM191B, NHERF4, CXorf58, TCTN3, NECAB1, KLF4, LRRC59, H2BW2, C3orf22, NRROS, APOD, TMEM212, FAM237B, CAPZA1, URAD, C7orf57, PAXBP1, FAM131C, MUC16,
TTLL8, SOX18, HMX1, OR2L2, MUC20, IL18R1, RAB4A, GLT6D1, NPTX1, COLEC10, TBPL2, SLC25A31, CD8B2, SCRT1, CHRDL2, JRKL, NUGGC, DNAJA2, LRRC32, OR1F1, ERICH6B, METTL23, CES4A, EIF3H, S100A5,
BICRAL, FSHR, TOP3B, MRPL27, GJA9, NCMAP, H2AC21, FGD2, CARD9, NXF2B, CHRM4, HBZ, OPTC, APOA5, ANGPTL4, MOB3A, RINT1, UTS2B, SLC26A4, LCN2, TEX55, ALG10B, TM4SF19, SPACA7, SLC6A4,
SYCP2, DSPP, STRIT1, FBXO44, SCRT2, PCK1, MGAT4D, IRX5, KCNN4, CT55, VCX3B, KRT17, SOWAHA, SMIM43, TTR, SNTN, SCN2B, NPAP1, PUS7L, TBC1D21, SLC27A6, FLT1, MGAM2, SSU72, HMX3,
PTH, FAM167A, IGSF3, SYCP1, GIMAP4, PPP1R15B, HDX, ABCA4, ABCB11, TMEM270, ABRA, SERPINA11, IL4, CCNYL1, GALP, HRAS, TIMP3, ARHGEF17, AGR2, OR10A2, GZMM, ESPNL, BFSP2, ENO4, ZNF555,
TMPRSS15, IL12RB2, HHLA2, RPS5, SLC22A10, ERMN, NHLRC1, SF3A3, PLGLB2, SPRYD3, DNTT, SHCBP1L, ADAMTSL5, AMDHD1, CIITA, RBP4, PLOD2, GOLGA6D, AKR1C2, COA1, SULT1B1, GK3, CPO, GUCY2F, PGR,
CELF3, ITGBL1, GBP3, TRPV6, ABCA8, WT1, SLC45A2, CD300LF, GABRA6, AGAP2, NANOS3, GRAP, LTF, NCF4, PITX1, PLVAP, OR2AG1, TOP1, AQP6, C19orf85, CRYGA, GPX5, GRAP2
